Set: CRCGN012_HEPG2_24H:B18
Species: Homo sapiens
Database: Harmonizome dataset Carcinogenome Chemical Perturbation Carcinogenicity Signatures
Description: 4'-(chloroacetyl)acetanilide 1.26 um perturbation at 24 h in HEPG2 (Carcinogenome)
Set type: small molecule perturbation
Association: gene-small molecule perturbation associations by differential expression of gene following small molecule perturbation
Measurement: gene expression by L1000 assay

Increased expression (30):
CIAO3 INPP4B NUDT9 STIMATE ADRB2 MSRA TIAM1 LCN2 ATP11B STK10 SLC27A3 UBQLN2 NR1H2 LPAR2 PEX11A EPHB2 ABHD6 ABCC5 CTNNBL1 ANO1 NOSIP DECR2 KDM5A SAA2 CCL2
CHN1 TERF2 RPP38 NSDHL PIP4K2B

Decreased expression (32):
- ADI1 (acireductone dioxygenase 1)
- CCNB2 (cyclin B2)
- POLR2I (RNA polymerase II subunit I)
- PLK1 (polo like kinase 1)
- UGDH (UDP-glucose 6-dehydrogenase)
- MRPS2 (mitochondrial ribosomal protein S2)
- EGF (epidermal growth factor)
- HERPUD1 (homocysteine inducible ER protein with ubiquitin like domain 1)
- ST6GALNAC2 (ST6 N-acetylgalactosaminide alpha-2,6-sialyltransferase 2)
- YTHDF1 (YTH N6-methyladenosine RNA binding protein F1)
- ITGAE (integrin subunit alpha E)
- KDM3A (lysine demethylase 3A)
- PCCB (propionyl-CoA carboxylase subunit beta)
- TLCD3A (TLC domain containing 3A)
- ITFG1 (integrin alpha FG-GAP repeat containing 1)
- CHMP4B (charged multivesicular body protein 4B)
- GDF15 (growth differentiation factor 15)
- CCNB1 (cyclin B1)
- TSEN2 (tRNA splicing endonuclease subunit 2)
- DHRS7 (dehydrogenase/reductase 7)
- GSTM2 (glutathione S-transferase mu 2)
- PEG10 (paternally expressed 10)
- TARBP1 (tRNA guanosine 2 -O-methyltransferase TARBP1)
- IARS2 (isoleucyl-tRNA synthetase 2, mitochondrial)
- FGFR4 (fibroblast growth factor receptor 4)
- MAPK13 (mitogen-activated protein kinase 13)
- DUSP11 (dual specificity phosphatase 11)
- CABYR (calcium binding tyrosine phosphorylation regulated)
- TRAPPC6A (trafficking protein particle complex subunit 6A)
- CAPNS1 (calpain small subunit 1)
- COG7 (component of oligomeric golgi complex 7)
- PRPF4 (pre-mRNA splicing tri-snRNP complex factor PRPF4)
